Gene set: Gly-Gly-PALO
Species: Homo sapiens
Database: Enrichr library LINCS L1000 Chem Pert Consensus Sigs
Set type: genes differentially expressed after treatment with a drug or compound
Resource: https://maayanlab.cloud/sigcom-lincs/#/Download

Up-regulated or higher (246):
GPX7, FKBP3, DIRAS3, RANBP6, GTSE1, TIA1, ZDHHC6, DDX39A, CETN3, PRKAR1A, PNMA8A, AMIGO2, MYBL1, GPSM2, RFTN1, SYNPO, ENC1, SULF1, VPS72, ASCC3, ABCC4, CBR3, KIF15, FEN1, RCN1,
WIPF1, RACGAP1, CAVIN3, ZBTB20, HMMR, ALG8, GINS1, SMC1A, CTNND1, CEP170, FAM111A, JPT1, CD9, LUM, TRMT13, KRT14, PSRC1, LYPD1, KIF18A, BUB1, ZC3H4, SMC2, SPC25, MICAL2, BNC2,
TACC3, EFNB2, RAD54B, LANCL2, CCNE2, MOK, JMJD6, ANP32E, HJURP, NSF, CCNB1, LRP4, TOP2A, IFRD2, CENPN, HELLS, MAGED1, JRKL, IL11RA, SLC26A2, UCHL3, FBXO5, PMEPA1, TMPO, NCAPD3,
FASTKD1, WT1, LSM6, ASPM, ZBED5, CDC7, NR3C1, CTPS1, PUDP, POLE2, NCAPG, DAPK1, KIF18B, KIF4A, SMCO4, HSPA8, QKI, CCNA2, CDKN3, CHI3L1, LTBP2, PAK1IP1, LAMP5, RNASEH2A, NDC80,
DPYD, INTS6, DLC1, CYTL1, E2F8, STIL, DLGAP5, CCND3, CDC20, FAH, GSPT2, VRK1, PRKCA, NOTCH2, TUBGCP3, IFNAR2, ATR, ARHGAP15, BAZ1A, HOPX, SPDL1, GLS, ANGPT1, COL10A1, AURKA,
BBX, KIF11, NEDD4, CDC25A, CAB39, RPP40, UBE2C, MRPL20, GALNT1, RFC3, RRM2, ZEB1, ISOC1, RAB8A, POLR3K, SMAD6, CTSO, PON2, SHCBP1, PRSS23, SHQ1, BUB3, MLH1, BICD1, MMD,
ALCAM, ICAM2, GGH, RAD51, GLIPR1, SIM2, NAT1, TYRP1, ALDH5A1, BYSL, KRT5, KPNA2, BGN, SRSF7, MLH3, CDH2, MKI67, PSMD1, MRPS28, ENPP1, NOP16, ITGAV, SKP1, TXNDC9, BRCA1,
ERAP2, LAGE3, SRSF6, KIF23, CEP55, ID4, CDK1, MCM10, CCN2, RRS1, PBK, FANCI, CCNF, PPP1R12A, KIF20A, SFPQ, APOBEC3B, SACS, ATAD2, PDGFC, MMP7, POGLUT2, GBP1, MTF2, LOXL1,
NEDD9, NFIB, SFTPB, MSANTD2, SMC4, LYRM1, TTK, TSPAN13, ABCE1, CKAP2, KDELR3, SHB, MBNL1, TEX30, CDCA3, ARGLU1, BORA, CHEK2, CBR4, EIF5A, CENPE, CHEK1, CFI, PPBP, RB1,
RASA1, CNPY3, DUSP6, PBX3, CENPF, THBS1, COL1A2, TPX2, TSLIG3A, MRPS12, MAD2L1, CHMP6, HNRNPA2B1, CADM1, NOL11, MCUR1, PCDH9, TM4SF1, PLK1, STK10, MCM3

Down-regulated or lower (246):
SCGB1D2 COXFA4L2 PODXL SKAP2 TNFSF10 BTG1 BHLHE40 EPB41L3 SH3YL1 CLDN7 DDIT3 IRF8 ISG20 HNRNPA1 DDIT4 ARHGEF2 SHMT2 FXYD6 MCF2L PBX1 CXCL1 STC2 AKR1C3 PPP1R15A PEG10
GRB7 RAB25 MKNK2 SMPDL3A SCNN1A KDM5D CLIC4 VAT1 PTP4A1 CITED2 POLR1D CD44 C3 MS4A6A RETREG1 PLAT PIK3CA RSL24D1 MOCOS TPPP3 TGFBI ASNS ZFP36 PAMR1 REG1A
KLHL24 CKB MS4A3 ENPP2 TFPI TMEM176B HBP1 ALOX5AP APOD CFB KRT7 SORBS2 NQO2 CSTB MLF1 AKR1C2 IER3 IL6 IMPA2 ZFP36L1 CLCA4 NPDC1 CPS1 CCNG2 IGFBP2
ATF3 CHAC1 SRPX NPC1 CAST S100A8 ABCB6 IGFBP5 PCK2 SOX13 SLC7A5 PMP22 BCL7A ADAMTS5 LITAF S100P HILPDA KLF4 IFI44L PMAIP1 GADD45A PTK2 PLPP2 GPR37 ZNF277
ADCY1 TSPAN7 DHRS7 PLPP1 ZDHHC11 PSAT1 DNAJB9 BASP1 CTSH DYRK3 TP53BP2 RNMT VEGFA NAMPT RGCC BNIP3 ADM NFIL3 IRF6 FBLN1 SLC7A11 SERPINF1 IER5 TRIM16 SCGB2A1
DCLK1 CXADR PFKM FTH1 BLVRB TNNT1 RBM47 MGST3 CTH SASH1 DUSP4 CBS EDN3 KRT81 HMGA1 TSC22D3 CBLB SEL1L3 PRSS8 XBP1 MT1M MTHFD2 S100A14 COBL CFD
SAT1 PLPP3 VLDLR CD209 RGS10 SLC3A2 MAP7 DEFB1 SCD SIK1 INSR LETMD1 ABL1 CA2 ATF4 KRT8 MAP1LC3B MAGEB2 FOXO3 AKR1C1 STC1 SLC25A36 FGL2 NUPR1 MUC2
LARP6 GEM ACKR3 CEBPG THBD DES RGS16 ENO2 INAVA DEFA5 SFRP1 CD55 TSPAN1 FCGBP HEBP1 CRISP3 EPCAM C1S CRABP2 MAOA TMEM176A TES SESN1 SPINT1 ESRP1
RNF19B CLDN3 HERPUD1 GLRX TRIB3 HLA-DQA1 S100A9 HMOX1 PHGDH GALNT12 GLUL EIF4B DUSP5 CDS1 MFAP5 ARL4C PSAP TGFA SHC1 CCNB1IP1 KRT18 TSKU REG1B IFRD1 CLEC3B
SYBU HSD11B2 CDKN1A STX3 PMM1 CLDN4 PROM1 NDRG1 OLFML2A EHF ADAMTS1 RNF167 TFF3 LMO4 SELENOP SLC2A3 AKR1B10 GDF15 ALDH1A3 RCAN1 TKT
